Organism: Homo sapiens
Source: Enrichr library LINCS L1000 Chem Pert
Set type: genes differentially expressed after treatment with a drug or compound
Resource: https://clue.io/

Up-regulated or higher (51):
- ZNF83 (zinc finger protein 83)
- AKR1B1 (aldo-keto reductase family 1 member B)
- ARHGAP12 (Rho GTPase activating protein 12)
- HHLA1 (HHLA1 neighbor of OC90)
- ZNF91 (zinc finger protein 91)
- CDK10 (cyclin dependent kinase 10)
- GAPVD1 (GTPase activating protein and VPS9 domains 1)
- KIAA0753 (KIAA0753)
- PPIA (peptidylprolyl isomerase A)
- REEP4 (receptor accessory protein 4)
- PRDM2 (PR/SET domain 2)
- ZNF821 (zinc finger protein 821)
- SPINK2 (serine peptidase inhibitor Kazal type 2)
- ARHGAP33 (Rho GTPase activating protein 33)
- EIF5A (eukaryotic translation initiation factor 5A)
- ZFAND5 (zinc finger AN1-type containing 5)
- SNAPC3 (small nuclear RNA activating complex polypeptide 3)
- PLSCR2 (phospholipid scramblase 2)
- ZNF862 (zinc finger protein 862)
- CTBP2 (C-terminal binding protein 2)
- DECR2 (2,4-dienoyl-CoA reductase 2)
- ECEL1 (endothelin converting enzyme like 1)
- PPID (peptidylprolyl isomerase D)
- HAVCR1 (hepatitis A virus cellular receptor 1)
- SRC (SRC proto-oncogene, non-receptor tyrosine kinase)
- ADA (adenosine deaminase)
- ATF2 (activating transcription factor 2)
- RFX1 (regulatory factor X1)
- PTPN13 (protein tyrosine phosphatase non-receptor type 13)
- ARHGAP32 (Rho GTPase activating protein 32)
- TFDP2 (transcription factor Dp-2)
- IQCH (IQ motif containing H)
- PTPN6 (protein tyrosine phosphatase non-receptor type 6)
- DTNA (dystrobrevin alpha)
- DICER1 (dicer 1, ribonuclease III)
- SLC38A7 (solute carrier family 38 member 7)
- PSORS1C2 (psoriasis susceptibility 1 candidate 2)
- ATP2A3 (ATPase sarcoplasmic/endoplasmic reticulum Ca2+ transporting 3)
- PTMA (prothymosin alpha)
- C10orf95 (chromosome 10 open reading frame 95)
- ARHGAP28 (Rho GTPase activating protein 28)
- SLC29A1 (solute carrier family 29 member 1 (Augustine blood group))
- HBB (hemoglobin subunit beta)
- ATP8B2 (ATPase phospholipid transporting 8B2)
- NR4A2 (nuclear receptor subfamily 4 group A member 2)
- TPSB2 (tryptase beta 2)
- POLR3F (RNA polymerase III subunit F)
- LILRB3 (leukocyte immunoglobulin like receptor B3)
- NOP14-AS1 (NOP14 antisense RNA 1)
- DLGAP2 (DLG associated protein 2)
- DNPH1 (2'-deoxynucleoside 5'-phosphate N-hydrolase 1)

Down-regulated or lower (126):
ACADL, ACAT2, ACTG1, ACTL7B, ADAM17, ALDH4A1, ALOX5AP, AOX1, AP2S1, APMAP, APOC4, ARFGEF1, ARID4B, ARRB2, ASGR2, ASPN, ATG3, ATP6V0C, ATP9A, ATXN7L1, AVL9, BACE2, BLOC1S1, BMP3, BRCA2,
BRD4, BSPRY, BTBD3, C2, CACNB1, CAPNS1, CAPRIN1, CASP1, CASP2, CAV1, CCDC15, CCDC81, CCHCR1, CCZ1, CD53, CD55, CDC14B, CDC23, CERS4, CHRNG, CHTOP, COPS8, CREB3L1, DBP, DDX27,
DLEC1, DMP1, DNASE2, DOCK6, DRAP1, EID1, EPB41L2, EPS8, ETF1, F8, FAM163A, FAM234B, FDFT1, FGA, FLOT1, FMO2, FNDC3A, FUBP1, GABRG2, GYS1, HCG4, HESX1, HMBS, IKBKE, IPO7,
ITGB3, KCMF1, KPLCE, MAPKAPK5, MNAT1, MRPS2, MTCL1, NALF2, NFE2L2, NPBWR2, NR2F6, NTRK2, OGT, OPLAH, PAX8, PGAP4, PGRMC1, PLEKHJ1, PLK1, PMP22, PMPCA, PNLIPRP2, POLE2, PPP2R5D, PYGL,
RAB27A, RAB3GAP1, RARB, RBM15B, RBPJ, RETREG2, RRAGA, RRN3, SASH3, SATB1, SGF29, ST3GAL6, STUB1, TOP2A, TPD52L2, USP1, WDR83OS, YJU2, ZMIZ1, ZNF783, ZNF787, ZNF79, ZNHIT2, ZNHIT3, ZNHIT6,
ZSCAN12

Gene list: CPC017 SKB 24H-bd 1063 dihydrochloride-10.0
